# cimetidine

Organism: Homo sapiens
Source: DSigDB
Evidence: expression signature from Connectivity Map microarrays

Up in MCF7 cells (5):
CFDP1, IFIT1, IRF9, OAS1, RIGI

Down in PC3 cells (953):
AAAS, AASDHPPT, ABCF1, ABHD2, ABLIM1, ABLIM3, ACBD3, ACTN1, ACTR1A, ACTR2, ADD3, ADGRG6, ADM, ADNP, ADRB2, AFG2B, AGL, AGO1, AHCYL1, AK1, AK2, AKAP17A, AKR1C3, AKR7A2, AKT1,
ALAS1, ALDH3A2, ALG9, ALKBH1, AMACR, AMIGO2, AMMECR1, AMOTL2, ANAPC5, ANKLE2, ANXA1, ANXA3, ANXA4, AP2B1, AP5Z1, APIP, APLP2, APP, APPL2, APRT, AREL1, ARF1, ARFIP2, ARID1A, ARL6IP4,
ASAP1, ASAP2, ASF1A, ASL, ASNS, ASPH, ATF4, ATF7IP, ATG101, ATMIN, ATP2B4, ATP6V1C1, ATXN10, B4GALT5, BACE2, BAG2, BARD1, BCLAF1, BICC1, BICD2, BLM, BLTP2, BNIP3L, BOLA2, BORA,
BPTF, BRAP, BRD2, BSG, BTAF1, BTG1, BTG3, BUB1, BUD31, C11orf24, C1orf115, C1QTNF3, C1QTNF3-AMACR, C5orf15, C6orf120, CAD, CALD1, CALM1, CALM2, CALM3, CALR, CALU, CAMK2G, CANX, CAP2,
CAPNS1, CARD10, CASP8AP2, CBFB, CBR1, CCDC22, CCDC47, CCDC51, CCN2, CCNB1IP1, CCNI, CCNL1, CCSER2, CD164, CD59, CD9, CDC14B, CDC23, CDC42EP2, CDC50B, CDC6, CDC7, CDCA8, CDK19, CDK2,
CDK5, CDK5RAP1, CDR2L, CENPI, CENPS, CENPS-CORT, CEP15, CEP192, CEP57, CEPT1, CFAP20, CFAP298, CHFR, CHKA, CHST7, CHTOP, CIAPIN1, CIRBP, CKS1B, CLCC1, CLDND1, CLGN, CNN3, COG5, COL6A1,
COMMD4, COPB1, COPG1, COPS4, COPS8, COQ10B, COQ6, COX5B, CPSF6, CREB3L2, CREBL2, CRK, CRNKL1, CSNK1A1, CSNK1D, CSNK1G3, CSNK2A1, CSRP2, CTBP1, CTSZ, CTTN, CUEDC1, CUL1, CUL3, CUL4A,
CUL4B, CXCL8, CYB5A, CYB5R1, DBN1, DCAF7, DCP1A, DCTD, DDX23, DDX39A, DDX3X, DDX41, DERA, DESI2, DEXI, DFFA, DGAT1, DGUOK, DHCR7, DHRS7, DHX15, DHX30, DIMT1, DLAT, DMAC2L,
DMTF1, DNAJA1, DNAJB6, DNAJC10, DNAJC16, DNAJC8, DNPEP, DNPH1, DOCK4, DOCK9, DPH2, DPP8, DTYMK, DUSP12, DUSP3, DUSP5, DYRK4, E2F6, ECPAS, EDF1, EFCAB14, EFR3A, EIF1AX, EIF2AK1, EIF2AK2,
EIF2S3, EIF3D, EIF3H, EIF3J, EIF4E2, EIF4G1, EIF4G3, EIF5, EIF5B, ELAVL1, ELOVL1, ELOVL6, EMC3, ENOPH1, ENSA, EOLA1, EOLA2, EPN3, EPS15L1, ERCC3, ERG28, ERI3, ESPL1, ESRP1, ESYT1,
EXOSC10, EXOSC4, EXT1, EXT2, EZR, FAH, FAM50A, FANCL, FARSA, FASTKD1, FASTKD3, FBN2, FBP1, FBXO5, FBXW2, FCMR, FDFT1, FERMT2, FH, FIS1, FKBP4, FLII, FLOT1, FNBP4, FOXO3,
FRYL, FSCN1, FUBP1, FXN, FXR1, FYN, GABARAP, GABARAPL1, GABARAPL3, GADD45B, GAL, GALNT1, GALNT10, GALNT7, GARS1, GART, GATAD2A, GATD3, GCA, GCAT, GCLC, GDE1, GFOD3P, GFPT1, GHR,
GJA9, GJA9-MYCBP, GLG1, GLIPR1, GLOD4, GLUL, GMNN, GNA11, GNB5, GNL3L, GOLGA7, GOLM1, GOLT1B, GORASP2, GOSR1, GPHRA, GPHRB, GPI, GPS2, GRAMD2B, GRPEL1, GRSF1, GSPT1, GTF3C3, GTSE1,
GULP1, GYG1, H1-10, H1-2, H2AC6, H2AZ2, H2BC10, H2BC12L, H2BC4, H2BC5, H2BC6, H2BC7, H2BC8, HADHA, HAS2, HAUS4, HBP1, HDGFL3, HES1, HIPK2, HLX, HMGCR, HNRNPA3, HNRNPC, HNRNPF,
HNRNPH3, HPGD, HS2ST1, HTATIP2, HTRA2, ICMT, IDH3B, IDI1, IDS, IFT25, IL13RA1, IMMT, IMP4, INHBA, IPO9, IRF6, ITFG1, ITGB3BP, ITGB4, ITGBL1, ITPR3, ITPRID2, JAG2, JAK1, JMJD6,
JUND, KANK2, KCTD5, KDELR1, KDELR3, KDM1A, KDM2A, KDM3A, KDM5B, KHDC4, KHNYN, KIAA0232, KIDINS220, KIF11, KIF15, KIF1B, KIF2C, KIF3B, KIF4A, KIN, KLC1, KLHDC10, KLHDC2, KLHL20, KLK5,
KPNA3, KRIT1, KRT34, LAMC1, LAMP1, LAMP2, LAMTOR2, LAMTOR3, LARP1, LARS2, LCMT1, LCP1, LEPROTL1, LGALS8, LIMS1, LMNB1, LOC100289097, LOC100653049, LOC101060373, LOC101060521, LOXL2, LRPPRC, LRRFIP1, LSG1, LSM1,
LSM2, LSM7, LYPLA1, LYRM4, LYSET, M6PR, MACF1, MACROH2A1, MAD2L1, MAFF, MAL, MALT1, MAN2A1, MAP1LC3B, MAP3K4, MAP3K7, MAP4, MAP4K4, MAP4K5, MAP7D1, MAPK1, MAPKAP1, MARCKS, MARK3, MAU2,
MAX, MBD4, MBTPS1, MCFD2, MCM10, MCM3AP, MCM4, MCM7, MECR, MED21, MED6, MEF2A, MEST, METTL1, METTL3, MFAP3, MFF, MGAT2, MIEF1, MIR1236, MIR3620, MIR4691, MIR4707, MKKS, MNAT1,
MOB1A, MOK, MPZL1, MREG, MRFAP1L1, MRPL15, MRPL16, MRPL22, MRPL34, MRPL35, MRPS12, MRPS2, MRPS28, MRPS30, MRPS31, MRPS35, MRPS7, MSANTD2, MSH2, MSRB1, MSRB2, MTCL1, MTDH, MTF2, MTO1,
MTR, MTREX, MTX2, MYCBP, MYO1B, MYO6, MYOF, NAA15, NAA35, NAMPT, NAPA, NARS2, NAT10, NBAS, NBN, NCF2, NCOA1, NDC1, NDE1, NDUFA10, NDUFA13, NDUFAF3, NDUFB7, NDUFS1, NDUFS3,
NDUFS7, NDUFS8, NEIL3, NEK4, NELFCD, NELFE, NFAT5, NFIB, NFYB, NKAPD1, NOLC1, NOMO1, NOMO2, NOMO3, NOP16, NOP53, NPAT, NPC2, NPEPPS, NPRL2, NQO1, NR2C1, NRAS, NRBF2, NREP,
NSMCE4A, NT5DC2, NTAQ1, NUDT21, NUP160, NUP50, NUP85, NUP88, NUP93, NUP98, NUSAP1, OBSL1, OGA, OPA1, ORC5, OSBPL1A, OSBPL3, OSER1, OTUB1, OVOL2, OXR1, OXSM, P2RX5-TAX1BP3, PAFAH1B1, PAK2,
PANK3, PAWR, PCBP1, PCBP2, PCCB, PCMT1, PDE6D, PELO, PEMT, PERP, PEX11B, PEX3, PFDN5, PGD, PHB1, PHF10, PHF3, PHLDA1, PIAS3, PIGK, PIK3C3, PIK3R4, PIP4K2A, PITRM1, PKP1,
PLA2G12A, PLAGL1, PLAUR, PLEC, PLOD1, PLOD2, PLOD3, PLPP3, PLS1, PLXNB2, PMS1, PMS2, PMS2CL, PNKP, POLB, POLR2D, POLR2I, POLR2J, POLR3E, POLRMT, POM121, POM121C, PON2, POP4, PPARG,
PPAT, PPFIA1, PPP1R2, PPP1R7, PPP2CA, PPP2R1B, PPP3CA, PPP6C, PQBP1, PRKAA1, PRKAR1A, PRKCD, PRKDC, PRKRA, PRNP, PRPF4, PRPF8, PRPSAP1, PRR14, PSEN1, PSIP1, PSMD4, PSPC1, PTPRO, PUDP,
PUM2, PURA, PWP1, RAB1A, RAB21, RAB22A, RAB25, RAB2A, RAB4A, RAB5B, RAB9A, RABAC1, RABEP2, RAD54B, RALGAPB, RANBP2, RANBP6, RANBP9, RAP2C, RASA1, RBBP5, RBBP6, RBFOX2, RBM10, RBM15,
RBMS1, RCOR1, RDX, RECQL4, REEP5, RFC5, RFTN1, RFXANK, RHOF, RHOQ, RHOT1, RIOX2, RIT1, RMC1, RNF10, RNF111, RNF115, RNF138, RNF24, RO60, RPA2, RPAP3, RPL29, RPP21, RPS6KA3,
RPS6KC1, RREB1, RSL1D1, RSRC2, RTCA, RXYLT1, SAE1, SAMM50, SAP30BP, SAYSD1, SCAF8, SCO2, SCRN1, SDC2, SDC4, SDF4, SDHB, SEC24A, SEC31A, SEC63, SEL1L3, SEPHS1, SERBP1, SERPINB1, SET,
SETP4, SF3A1, SF3B3, SF3B5, SGCE, SGMS1, SGSH, SGSM2, SH2D3A, SH3BGRL3, SHLD2, SHQ1, SIGIRR, SLC16A1, SLC25A23, SLC25A32, SLC25A36, SLC25A46, SLC26A2, SLC35E1, SLC38A6, SLC39A14, SLC3A2, SLC4A1AP, SLC4A2,
SLC61A1, SLC6A8, SLC7A1, SLIRP, SMAGP, SMARCA1, SMARCA4, SMARCC1, SMARCD1, SMC2, SMC3, SMG8, SMURF1, SMYD5, SNORD23, SNRNP25, SNW1, SNX2, SNX6, SOAT1, SON, SORL1, SOX4, SOX9, SPAG5,
SPEN, SPG21, SPHAR, SPOP, SPRED2, SPTAN1, SPTSSA, SRGN, SRM, SRP54, SRP72, SRPK1, SRRM1, SRSF4, SRSF5, SS18L1, SSH3, SSX2IP, ST7, ST7-OT3, STC2, STK38L, STOML2, STRA13, STX12,
SUMO1, SUPT4H1, SUZ12, SYNC, SYNCRIP, SYNJ2, SYPL1, TANK, TARS1, TASOR, TAX1BP3, TBC1D31, TBC1D5, TBCB, TBPL1, TCF12, TCTN3, TECR, TENT4A, TERF1, TFB2M, TGDS, TGFBI, TGFBRAP1, TGOLN2,
TIMCC, TIMM13, TINAGL1, TLE3, TM4SF1, TM9SF2, TMCO1, TMED10, TMEM115, TMEM126B, TMEM131, TMEM135, TMEM168, TMEM208, TMEM243, TMEM248, TMEM87A, TMEM97, TMSB15A, TMSB15B, TNC, TNFRSF12A, TNPO1, TNPO3, TOP2B,
TOR1AIP1, TOR3A, TPD52, TPP1, TPR, TRAF3, TRAIP, TRAM1, TRAPPC12, TRAPPC2L, TRIAP1, TRIB1, TRIM16, TRIM37, TRIM39, TRIM39-RPP21, TRIO, TRIP13, TRIP4, TRNAU1AP, TRRAP, TSPAN5, TSPAN6, TSR1, TST,
TTC27, TTC3, TTC3P1, TUBG1, TUBGCP3, TULP3, TUSC3, U2SURP, UBE2B, UBE2D3, UBE2G1, UBE2H, UBE2I, UBE2J1, UBE2M, UBE3A, UBL3, UBR5, UBR7, UCHL5, UCKL1, UFC1, UGCG, UNC50, UPF2,
UQCRC2, URB1, USP16, USP3, USP4, USP7, USP9X, UTP11, UTP14C, UTP20, UTP25, VAMP3, VDAC1, VEZF1, VPS41, VPS72, WAC, WARS1, WASL, WBP4, WDR26, WIPI2, WIZ, WWP1, XRCC5,
YES1, YIPF3, YWHAH, ZBTB18, ZC3H13, ZC3H4, ZCCHC14, ZFAND5, ZFC3H1, ZFHX4, ZFP36L2, ZMPSTE24, ZMYM1, ZNF106, ZNF148, ZNF217, ZNF26, ZNF266, ZNF281, ZNF587B, ZNF593, ZNF91, ZNHIT3, ZNHIT6, ZNRD2,
ZSWIM8, ZWILCH, ZZEF1

Up in PC3 cells (422):
GP1BB, PRH1, SLCO3A1, WIZ, ANKRD53, CR1, PLCB2, PRDM14, TERT, IL16, AEBP1, FAM27B, NKX6-1, HOXC4, KIR2DL5B, PNMT, TUBGCP2, TP53I11, NALF2, AGAP2, GAGE2E, LAT, TPM2, GAGE12G, INPP5K,
ADCY1, TNPO2, TNNC1, MR1, EPHB3, PGF, BARX2, LZTS1, GJB1, CXCR5, PTGER3, PARVB, IGF2-AS, TMEM151B, SNTB2, MYH14, PCDHB12, MADCAM1, TRAC, SEPTIN5, INSL5, GAGE2C, TEDAR, KRT24, CSHL1,
GNL1, CHTOP, PIPOX, SLC8A2, GAGE12C, PTPN6, CD6, SFTPC, PKD1, TBXA2R, MAG, NR4A3, GNAO1, PTGES2, KCNF1, ZFPL1, CDK5R2, DUX4, PDE4A, FAAH, ITM2A, PCP4, KIR3DS1, IGH, RGS12,
P2RX6, RAB40C, DUX4L2, GAS2L1, HAMP, CSF1, SPSB3, TSPY1, MBD1, AVPR2, ZNF440, PRH1-PRR4, PEAK1, MYH2, GAGE5, TRAJ17, IGSF9B, JMJD7, MUC6, GAGE12D, LOC100507424, TMEM259, RANBP1, KDM4B, EIF2S2,
DUX4L3, GAGE7, AR, SNCA, MED27, SPAG8, GAGE12E, SCN5A, DAPK2, STOML1, RAB40B, SS18, SGF29, ZNF221, DUX4L5, UBE2V2P3, SLC22A2, SCT, GAGE2A, RAB2A, SIT1, ITPK1, VRTN, RPS4XP3, NPY2R,
ZFHX2, CACNA1A, EXD3, CACNG5, LAMA2, USH1C, IGKC, GAGE3, SLC11A1, LOC79999, DYRK1B, PMS2P5, FGF17, CACNA1F, CYP2D6, IBSP, LILRA4, CDK10, GOLGA8A, CREBZF, CALCA, PSEN2, TRIM31, VAV2, PCDHB13,
CHD5, OPRD1, SLC30A3, ZNF205, PYY2, LOC440792, GAGE2D, COPZ2, FCGBP, COL6A1, TPSAB1, ZC3H7B, PRB3, IL5RA, SSX3, ALDOAP2, NCKAP1L, CGB5, CACNA2D2, VCX2, LTBP4, DLK2, NUPR1, FETUB, GAGE12I,
KCTD17, TNFRSF25, CDHR5, PCDH1, GRIK5, ABR, GNAS, PRB1, ABCB6, ALPP, BORCS6, SCNN1A, TCF25, KCNQ1DN, POM121, PDE6G, MZF1, COX6B1P3, ATP6V0A1, ITGA2B, DUX4L6, ZNF688, SNCAIP, TPSB2, APOE,
IGFBP5, LRP1, ALPG, CYP2W1, HGC6.3, NEFH, GLP1R, PMS2P1, TNXB, PRDM12, LRRC37A, HS6ST1, OMG, IGF1, PAX5, TRAV20, MAPK8IP3, LILRA6, CRYBB2, APOBEC3F, GAGE12F, CIRSR, INSR, LRRC37A3, LRRC37A4P,
RARA, MAP1A, FZR1, SERPINA5, ZMYND8, PTCRA, HAB1, IGLC1, WNT2, IL3RA, KIR2DL1, RTEL1-TNFRSF6B, NTM, DSPP, GMFG, ARHGAP35, LOC100507630, DOHH, TMPRSS5, PRH2, DLG4, QTGAL, NFATC4, ACSM3, MAP1LC3C,
RAB3IL1, LOC101060429, ZNF444, GYPC, GAGE2B, KANK2, LAMA4, BCAN, ADD1, CIZ1, CD79B, CGB3, IGLV3-19, LDB3, WFDC8, PSCA, AGER, FAM27C, NGB, CC2D1A, FUT5, PDGFRA, FOXF1, ITFG2, MEP1B,
BIRC7, PMS2P6, CPM, ESPN, ARHGAP4, PDX1, PDLIM4, ERAP1, KCNJ6, LPCAT3, KIR3DL3, KIR2DL5A, NCAN, GAGE12J, DHRS12, ALOX5, FGFR2, LDLRAD4, GAGE4, MEGF6, GIT1, RRAD, ANK1, VPS9D1, KIR2DL3,
SNCG, ABO, ACTL7B, SAMD14, MORN1, CSF2RB, ZDHHC11B, DTX2, PLA2G4B, DUX4L4, CGB7, SEPT5-GP1BB, FAM182B, DOK1, DUX3, CLDN5, GAGE8, OPRL1, FCGR2A, DUX4L7, LRRC37A2, PADI1, BCAT2, EPN2, HIC2,
HTR1E, DRD2, LIMK1, HOXC10, GAMT, IGHG1, RTEL1, RGS14, FAM182A, SDK2, GAGE12H, VPS45, MYBPC3, JMJD7-PLA2G4B, DES, EEF1DP5, TFDP3, CGB8, FYB1, PSMD4, MGAT2, CFAP410, SPG21, CLTA, GRIN2B,
GAGE1, LILRB3, DXO, HRH2, ZDHHC11, H1-1, DEF6, SCAF4, NKX2-1, H2AX, LOC441259, MAF, RGL1, INTS1, USE1, SLC1A7, KCNK10, NRG1, LLGL1, ZNF350, KIR2DL2, NUDT18, PKLR, SNAPC5, DCN,
DUX4L8, MEG3, HRH3, EBI3, MRTFA, SLC13A3, EPN2-IT1, HR, BICD1, CYP2B7P, NCAM1, CALD1, ALAD, IRF8, GAGE6, SYP, TUT1, MYRF, OAS1, ASMT, HNRNPA1P31, NOP14-AS1, MRC2, DNAH9, DUSP10,
CTAG2, SLC6A11, BIN2, SH2D4A, VGF, ADAMTS13, GRK6, DOK4, EML3, MATN1, REST, GNA15, LMX1B, MSI1, KCNA5, ZBTB7A, N4BP2L1, KIR2DL4, DDC, MIIP, SORBS2, UPB1
